Set: nicotine myzus persicae gpl9470 gse18658 chdir
Species: Homo sapiens
Database: Enrichr library Drug Perturbations from GEO 2014
Study: GSE18658
Set type: genes differentially expressed after treatment with a drug or compound
Resource: http://www.ncbi.nlm.nih.gov/geo/

Up-regulated or higher (808):
1700001J03RIK 1810015C04RIK 2310010M24RIK 2310057N15RIK 2610205E22RIK 2810021B07RIK 2810405J04RIK 2810432D09RIK 2810482I07RIK 2900026A02RIK 3110049J23RIK 4833417J20RIK 4833423E24RIK 4921511H13RIK 4930408K08RIK 4930505O19RIK 4930584F24RIK 4933427D14RIK 4933436F18RIK 5830417I10RIK 6030446M11RIK 8430427H17RIK 9530058B02RIK 9930039A11RIK A230055J12RIK
ABCB10 ACACA ACOX2 ACSS1 ACTB ACTR1B ADA ADAM7 ADAMTS2 ADAMTSL2 ADGRA1 ADPGK AEBP2 AHP1 AIM45 AKAP8L AKAP9 AKIRIN2 ALS2 AMOTL1 AMPE AN0419.2 AN0453.2 AN0676.2 AN4652.2
AN8000.2 ANGPTL2 ANKRD26 ANKRD27 ANKRD6 ANKS6 ANSP AP2B1 APLP2 APOB APPL1 APPY ARFGAP3 ARL5C ARPC5L ARSG ASB1 ASB7 ASNS ASNSD1 ASZ1 ATAD3A ATP11A ATP6AP2 ATR
ATXN10 AU017455 AURKA AW049021 AW555464 BAAT BC037034 BC051628 BC056183 BCAP29 BCAR3 BCKDHA BCL6 BEX3 BIM1 BIRC6 BNIP2 BPTF BRCA2 BRCC3 BRF1 BRUNOL4_PREDICTED BTBD10 C1orf54 C1R
C330019G07RIK C4orf17 C6orf120 CAB39 CACNG5 CALHM4 CALM1 CAMK2A CANX CARTPT CASP9 CAST CBLN1 CCDC107 CCL11 CCL22 CCL24 CCN3 CCND2 CCP110 CCT5 CD14 CD200R3 CD3D CD81
CDA_PREDICTED CDC42EP1 CDKN2D CDT1 CELF2 CENPE CEP128 CEP192 CEP41 CERS2 CES2 CFAP43 CG10953 CG11166 CG15916 CG18193 CG3224 CG3292 CG3328 CG3689 CG4847 CG6915 CG7713 CG9861 CHST11
CLCA1 CLDN13 CLSTN1 CMAS CMC2 CMIP CNMD CNOT11 CNTD1 CNTLN COG6 COL3A1 COL8A1 COQ7 COX6B2 CPEB3 CPM CPSF3 CREBBP CREM CRIM1 CRIP1 CRLF1 CRYBG3 CSN1S1
CST6 CTDP1 CTXN1 CXCR4 CYB5R1 CYP24A1 CYP2G1P CYSZ CYTIP CYTL1 D1BWG0212E D1ERTD799E D230034L24RIK D630014O11RIK D630039A03RIK D6WSU116E D930015E06RIK DAPK1 DAPP1 DCAF5 DDX21 DDX41 DEDD DHCR24 DIDO1
DKC1 DKFZP761P0212 DLGAP4 DLST DNAH3 DNAJA1 DNAJC10 DNAJC11 DRC3 DRD3 DSTYK DTNA DTWD1 DYNC1I2 E2F1 E330034G19RIK EED EEF1G EIF2AK3 EIF2B5 EIF4A2 ELF1 ELF3 EMILIN3 ENO1
ENTPD1 ENTPD8 EOMES EPAS1 EPB4.1L1 ERBB2 ERCC1 ERVH48-1 ETFDH EXOC3L2 EXT2 EYA4 F13B F2RL1 F2RL2 F5 FADS1 FAM13B FAM170B FARP1 FBXO36 FCHSD1 FCY1 FGF10 FGFBP1
FIP1L1 FLII FLOT2 FOXI1 FPR1 FSAF1 FSCN3 FUCA2 FUNDC1 FZD1 GALNT10 GAPDH GAST GC GCNT1 GIT2 GJA4 GM10859 GM13247 GM1508 GM19316 GM4755 GM6150 GMEB1 GNG3
GNPAT GOLGA3 GORAB GPER1 GPR12 GRIK1 GRM4 GRM6 GSP GTF3C2 GTF3C5 GTF3C6 GUCA1B GUF1 H1-10 H2-EB1 H4C1 HAS1 HBB-Y HCRTR1 HDLBP HEXB HGF HGSNAT HIF1A
HK1 HNRNPLL HOLB HOXA9 HPS1 HSD17B10 HSD3B1 HSD3B2 HSF4 HSPB7 HSPBP1 HTATIP2 HYP2 IFNAR1 IGH-VJ558 IGSF6 IKBKG IKZF1 IL17A IL18R1 IL9R IMPA1 INTS10 IPO8 IQUB
IRF2 IRX4 ITGAM ITGB1BP1 ITPRID2 JAG2 JAK1 KAT14 KCNK1 KCNN4 KCNV2 KCTD8 KDM5B KIF18A KIF24 KLHL22 KLHL5 KMT5B KRCC1 KRT71 KYNU LAIR1 LARS2 LBP LDB3
LIGB LIMK1 LIN28A LINGO1 LITAF LMLN LNPEP LOC100045404 LOC100128398 LOC100130560 LOC100287846 LOC146909 LOC254808 LOC311352 LOC401320 LOC646708 LOC665506 LONP2 LPIN2 LP_0248 LP_0688 LP_1234 LP_1336 LP_1424 LP_1766
LP_3448 LRFN3 LRPAP1 LY6G6C LYPD5 MACF1 MALAT1 MAP3K14 MAP3K20 MAP7D3 MAPK8 MAPRE1 MAPRE3 MARCHF6 MARCKS MASP1 MATN2 MBD1 MBNL3 MCHR2 MCU MDM2 MDM32 MED13L MED14
MED18 MED29 MEF2A MEF2D MEGF9 MEX3A MFRP MGC105601 MGRN1 MGST3 MICAL3 MICOS10 MIMS2 MINDY1 MIR503HG MKI67 MLST8 MOSPD4 MOVGP2 MPDZ MPP7 MREC MRPL15 MRPL39 MRPL4
MRPS11 MRPS9 MSMO1 MSRB3 MTF2 MTFR1L MTMR12 MTMR6_PREDICTED MTSS1 MUC15 MURVY MVD MX1P2 MXI1 MYBBP1A MYDGF MYH10 MYMK NAA10 NACC2 NARH NBEAL1 NDUFA1 NDUFAB1 NDUFB1
NDUFB4 NELL2 NEUROD1 NF1 NFATC4 NFIB NFKB1 NFXL1 NFYA NHLRC3 NIFK NIN NISCH NKX2-8 NMT1 NOD NOL4L NRL NRXN1 NUDT17 NUDT9 NUP214 NUP62 NXF2 OBSCN
OGA OLFR1039 OLR1474 OLR855 OPRL1 OR10C1 OR2L3 OS01G0328300 OS01G0361800 OS01G0674500 OS01G0844300 OS01G0869900 OS01G0908800 OS01G0944200 OS02G0755200 OS02G0820300 OS02G0822100 OS03G0190100 OS03G0347500 OS03G0611700 OS03G0833200 OS05G0586400 OS06G0530700 OS07G0615500 OS07G0643700
OS10G0178500 OS10G0375700 OS10G0534600 OS12G0540900 OSTC OTUD5 OTUD7B PAPLN PAQR5 PARP1 PARVA PAXIP1 PBX3 PCBP3 PCDH7 PCED1B PCGF5 PCNA PCYOX1 PDCD5 PDXK PDYN PEPMVGP4 PGM3 PGM5
PGRMC2 PIK3C2B PIK3R4 PITPNC1 PKD1L2 PKD2L1 PKMYT1 PLA2G4A PLCB4 PLEK2 PLOD3 PLS1 PLXND1 PMM2 PNCK POMP POPDC1-AS1 POU2F1 POU5F1P3 PPFIBP1 PPIA PPIAP1 PPM1G PPP1CC PPP1R2
PPP1R3D PPP2R5E PRDX1 PRDX3 PRKCA PRKCH PROS1 PRP4K PRRC2A PSD PSMC3IP PTGR1 PTMS PTP4A2 PTPN4 PTS PURA PURB PWP2 PXN QDPR RAB2A RABIF RAC1 RACGAP1
RAD23B RALB RAMP2 RAP2A RB1 RBM10 RBM17 RBP7 RCOR3 REG4 RFFL RFK RFWD3 RGD1307071_PREDICTED RGD1308065 RGD1310429 RGD1311456_PREDICTED RGD1559896_PREDICTED RGD1559909 RGD1562348_PREDICTED RGS1 RHBDD2 RHD RHOG RHOX4A
RIMKLB RND3 RNF19A RNH1 RP13-122B23.3 RPL18A RPL38 RPL8 RPLP0 RPP38 RPSA RSBN1 RSPRY1 RSU1 RUFY1 RUMA RWDD1 S100A2 S100A9 SAMD9L SAMHD1 SAT2 SCFD1 SCLT1 SCN1A
SCN2B SCNM1 SDHAF4 SEC23A SEC23B SEM1 SEPTIN4 SERAC1 SERPINB6 SETD4 SF3A3 SHC3 SIGLEC5 SIGLEC8 SINVGP3 SLAMF9 SLC12A4 SLC12A8 SLC13A3 SLC17A3 SLC22A23 SLC2A8 SLC35E3 SLC4A5 SLC71A2
SLC7A10 SLC7A11 SLCO2B1 SLIT2 SLL0062 SLL0094 SMAD5 SMARCB1 SMC6 SMPA SMPD2 SNAP25 SNCB SNRPB SNRPC SNRPE SOAT1 SOCS3 SON SORBS1 SORBS3 SOX30 SP3 SPACA1 SPAG1
SPATA7 SPDYA SPEF2 SPIN1 SPRED1 SPZ1 SS18L2 SSL1 SSNA1 SSPN ST13 ST6GALNAC5 ST8SIA2 STAG2 STAT6 STK39 STK4 STON2 STOX1 STRN STXBP3 STY2603 STY2901 SULT1C4 SULT5A1
SUPT7L SYNGR1 SYNM TACC3 TACR2 TAF2 TALDO1 TARBP1 TARBP2 TCF7L1 TEX21 TEX9 TFAP2C TGFB3 TGFBR1 TGM4 THIE TIE1 TIMM13 TJP2 TMC7 TMED9 TMEM150C TMEM181 TMEM185B
TMEM229B TMEM39B TMEM41B TMEM52 TMEM59L TNC TNF TNFSF11 TNNC1 TOP2A TOU TPM1 TPST2 TRAF4 TRGV9 TRIM14 TRIP4 TSPAN18 TSPAN8 TTYH2 TUBB4A TXK TXNDC11 TXNDC17 TXNDC5
TXNL4B UBA6 UBE2E2 UBE2L3 UBIF UBR3 UBTD1 UBXN4 UBXN6 UCP2 UFSP2 UGDH UGT3A2 UNC45A UNQ1887 USB1 USP1 USP46 UXS1 VAMP4 VASH1 VAX2 VCL VDAC1 VMN2R-PS14
VPREB3 VSNL1 WBP2 WDR19 WDR25 WDR36 WDR45B WDR5B WIPF1 WNK2 XDH YAAX YABF YGDR YHCG YKL023W YNJF YWHAQ ZBED1 ZBED4 ZBTB24 ZBTB42 ZC3HAV1L ZCCHC8 ZFP142
ZFP275 ZFP609 ZNF354A ZNF432 ZNF576 ZNF672 ZNF701 ZSCAN22

Down-regulated or lower (695):
CYP3A7-CYP3A51P, ABCC1, PPM1G, SCG3, HTN1, EQTN, FGF8, ACTN3, SEC14L2, RCC1, UBL5, LY6G6C, STX3, TNFRSF1A, NPY1R, NUP157, ODC1, ANXA11, WFDC6A, E130014J05RIK, NADK, RGD735112, IL1A, ANO4, PARK7,
CD70, OS03G0136900, PPIC, STIL, 9430096G21RIK, CASD1, IBA57, DEFB6, CRADD, STRADB, MOV10L1, COPB2, 1700113H08RIK, RRP1B, TRAF2, PLPP1, NTRK1, OS11G0607200, GRIK2, KIF23, GTPBP3, ARHGEF3, SUGP1, SASH3, TNNI3,
SCN3B, MZT2A, 9030624G23RIK, CYP4F13, OMA1, IGK-V21, RUFY3, DCTN5, TEFM, NUDT1, LRIG1, CEP41, PPCS, CPSF2, RAD54B, EIF4B, ISG15, DIO3OS, UBL4A, NDUFA2, PPP1R17, STON2, ACADSB, KRTAP2-4, ZNF778,
LONRF2, SNRK, 4930517L18RIK, ZNF71, ATXN10, SCNV23SGP1, ZMYM4, FAM135A, MRPS14, IL1R2, CD244, MSL31, ADRM1, LP_2231B, GPBP1L1, PLAC8, CHN2, CITED4, ROGDI, RGD1565889_PREDICTED, LP_3382, OS03G0758300, CDK13, OS01G0925400, PPP1R12A,
AQP4, ITM2B, CLPS, 1700023D19RIK, UBN2, ZBTB1, HARS1, ZEB2, LIMK1, RAET1E, PPP1R13L, NKAIN4, PEX11C, ALDH2, AXIN2, MODC, EIF3C, SMOX, PTAR1, CARTPT, MED1, ADAM22, RASGRP1, AHI1, POLDIP3,
D930016D06RIK, KYNU, YWHAE, D630045J12RIK, ASTN1, ZFP280D, SAG, LOC345576, ST13, ZNF618, TMEFF1, ZFHX3, CAPG, DMD, LOC100503831, ERCC5, GAPDH, D12ERTD208E, MCL1, FIBIN, NMI, NDUFS7, TDG, ITGA2, CD14,
PANX1, RNASEH2A, FREM1, 1700026N04RIK, MTHFSD, XPOT, CTDP1, CCR8, WFDC2, RGD1310180, PTGS1, IGTP, ATP6AP2, ENOPH1, FMNL2, CG3651, SYT11, CCT3, GSDME, IK, OCRL, CHI3L7, RGD1562702_PREDICTED, FIP1L1, NACC2,
AKR7A2P1, CITED2, MYO19, TAL1, PTGES3, NCOA6, RPL14, CLRN1, FOLR1, 1700080N15RIK, IGHV7-3, HDAC2, UPK1B, TTLL11, DPP10, OS12G0242100, ZBTB16, 6330415B21RIK, LOC665506, LINC00158, SLC4A1, TNRC6C, DPPA5, PTPN4, CARMIL1,
LYVE1, COX6A2, YBHJ, AMN, 0610025J13RIK, 4930507C10RIK, SLC44A2, ZCCHC13, MUL1, A730011C13RIK, IGHMBP2, TPM4, AZI2, 1110032A03RIK, VNN3P, 6430709C05RIK, MTBP, NSFL1C, TFG, CTNS, MC4R, DTX3, COPS7A, RGD1359158, RAP2A,
MYH15, TSLIG3A, SELE, 2300003K06RIK, TFB1M, 6330500D04RIK, PTPRZ1, PLCB1, NME6, JAK1, A130014H13RIK, DNAJC4, ZC3H11A, SRRM1, RNASET2B, LMTK3, 5830485P09RIK, SHPK, HIP1R, EGLN1, 5830420C07RIK, EMP2, SLC25A15, AN8009.2, SPZ1,
COQ2, LMOD1, YPEL1, GLYR1, RGD1311805, CCR5, TRA2B, HSPB8, GCAT, B3GAT2, AGRN, CCK, EDRF1, 2610101N10RIK, FA2H, ALDH18A1, ZNF467, C1QB, PSTPIP1, KRT6C, IGF1, SNAPC2, TTC13, GM962, NDUFS5,
ROM1, 1190002A17RIK, POL3, SNX29, COX10, NOX6, ABL1, PCGF5, HNRNPUL1, OS12G0615500, HERC2, NPRL2, KLK1B1, NDST4, GM568, ADGRL4, FBXO9, DUSP4, C1orf216, DEDD2, CHEK1, LOC340107, LIVJ, RHOT1, ANKRD9,
MGAT2, EXOSC3, CLIC1, RTN4, VEGFA, TTC27, DNAJC16, RUNX2, LPO, MBP, TNNT3, EFR3A, MST1, SIL1, MAML2, NGEF, DXO, TBC1D10C, RAP1B, SIX5, 4121402D02RIK, SP100, ZNF791, FRMD7, PAX7,
TRHR2, SCARA5, U2AF1, PRDM4, DOLPP1, TRIM69, TTC6, ZFPM2, CFMVP3, LEUQ, WDR19, ARHGAP26, TCHP, OS01G0761400, RPL28, RPLP0, SLC22A13, OS11G0615700, FBXW7, KLHDC4, 2010110K18RIK, CYP2D9, GNPDA2, 4833409A17RIK, LTBP1,
BC088983, KBTBD13, MPL, CDC23, BTN3A1, HADHB, IMMT, RP3-402G11.5, PATZ1, D030056L22RIK, SEC63, GNG11, MASP1, ING1, ZFP28, CYDC, ARID3B, BRINP1, DIDO1, PRR13, ADNP2, LOC100041574, CD200, RSPRY1, CAPN2,
NFYA, DNAJC3, LAMTOR1, ARID4B, PTPN3, SIGMAR1, TACC2, TENT4A, PYRR1, UBE2J2, RMDN3, E030041M21RIK, OLFR101, SPG7, TP53TG3, GABBR2, 2010111I01RIK, NTF3, ATF2, GAS8-AS1, CDYL2, PRLR, JDP2, SLC22A15, ADAD2,
SULT1A3, VLDLR, DLEU2, EPS15L1, MYO18A, TFDP2, UBE2M, HSP90AB1, OS06G0137300, MAP4K5, HRC, TAF7L, KRT75, DNTT, LHX1, SYT8, EMB, AP1S2, 2010106G01RIK, ENDOU, FN1, FOXK2, KLHL2, TRAF1, STAG3,
UAP1L1_PREDICTED, MYO5A, ARPC2, CD274, FAM20A, OR52J3, L, CSRP2, ERLIN1, CTNNA1, GM19277, MAPK1, PRDM10, THAP4, TNFAIP8, ETAA1, D930017F01, PMF1, TYK2, NPEPPS, 4930443G12RIK, OLFR178, BRCA2, MMP2, CKS2,
IER3, STARD7, GON4L, MAP4K2, TDRD3, YHBX, AP1AR, IGHG2A, DYNLL2, TRAPPC9, D9ERTD815E, CTRL, PNKD, PBXIP1, ALB, MAGEA4, FOXF2, DTYMK, ATXN2L, TCF4, CLK3, CXXC5, UBX2, PLXNA1, CPTP,
ZFP948, NDN, RCE1, UBXN2B, PEX14, 4930479H17RIK, MPP2, FAIM2, TEC, AN1410.2, 1700034F02RIK, ADAM10, OTTMUSG00000015160, PRRC1, CG1789, GRIA4, GLYAT, OS03G0331900, NUDT6, KLK9, CTC1, OS04G0346000, HES3, SET, EXOC3,
OS05G0583600, EBP, FCRL1, 4933411K20RIK, TXNRD2, D5ERTD579E, CG18128, FLJ37798, RIPK1, SLC2A9, STY1020, SFTPA2, EG193574, COL5A1, V1RD4, LP_1439, GPRASP2, EXOC7, MLEP2, EPHA7, RIT2, 4930578I06RIK, BCL11A, NPL, LIG3,
LGALS4, SSBP2, CX3CL1, OS06G0246000, GRB10, IL9R, PNPLA8, ZZEF1, S100A3, ANGPTL2, SLR0145, NEC, YBDH, FFH, UOX, ALDOC, PRKCQ, 4930474G06RIK, XRCC3, RPS24, SEMA3C, CDH3, IL17RA, ZNF281, 2310057N15RIK,
PDCD6IP, TMEM171, OXCT1, TMEFF2, ORC2, GPX5, H2BW2, TUBB6, SGMS1, CLP1, LCP2, KIFC3, MZF1, SISA, WDHD1, ZNF536, 1700061I17RIK, GAREM1, SWI2, CD226, SMARCB1, PLIN5, TFAP2B, PDK2, GM5885,
GLG1, IRS4, JUNB, REPIN1, B230119M05RIK, CASP10, POLE4, AFG3L2, NPC2, NEBL, ZNF431, ZNF512, HOXA1, AASDHPPT, FNTA, ME1, LZTR1, 1110001J03RIK, 0610007C21RIK, LP_1371, TRADD, EVI5, OS08G0542100, SMPD4, KLHL30,
FEZ2, NT5DC2, L1TD1, TIMM50, D13ERTD324E, LP_2680, MED21, GJD3, LCE2B, DNAJC24, WNK2, GRAMD2B, TRIT1, DOCK9, AGL, RHBDD3, CBLB, LOC312678, PRKN, ILK, PECAM1, 4933427I18RIK, PJA2, ARHGAP1, CG4709,
CG9047, RNU5G, CG12404, PITRM1, SLC22A3, ARSB, PPP2R5D, AOX4, RNF182, NSMAF, AGGF1, NXF1, ZSCAN32, PRL2C2, DPT, MTA2, OS06G0269200, CCPA, TMEM165, CLN8, MRO, TIMCC, C6orf47, FGFR1OP2, 4930513L20RIK,
YRDC, RBMY1A1, TBC1D1, TDPX-PS1, AL2, SMC2, SLC17A2, UBC, SEC11A, RPS25, OS01G0271000, GPR171, PCNA, BRD3, SLC8A3, TFCP2, AKNAD1, NPTX1, DAZAP1, LP_0293, PGAP4, PSD3, HMOX2, CLK1, DMGDH,
MAP9, PSG6, LP_0433, FGF23, ADCY7, RIPK3, OS07G0495900, GNA13, CPA4, LPCAT1, MMP26, OLFR1090, CDH11, PDE3B, IFNG, GMIP, GSN, GSTM2, SBK1, LAMTOR3
